Organism: Homo sapiens
Source: DSigDB
Evidence: expression signature from Connectivity Map microarrays

Down in HL60 cells (1):
RAD23B

Down in MCF7 cells (1):
HIRA

Up in MCF7 cells (1):
- APP (amyloid beta precursor protein)

Up in PC3 cells (1):
PPBP

Compound: diphemanil metilsulfate
